Screen: Increased drug resistance in U-138MG, Temozolomide 100 µM
Species: Homo sapiens
Database: BioGRID ORCS
Description: Authors screened for increased resistance to temozolomide in a glioblastoma cell line
Cells: U-138MG (Glioblastoma Cell Line)
Setup: Drug Exposure, 2 Weeks, Temozolomide 100 µM
Phenotype: response to chemicals
Library: GECKO v2 (CRISPRn, knockout, Cas9)
Format: Pool, positive selection
Genes scored: 251
Analysis: MaGeCK
Study: Rocha CRR (2020), PMID 33271924

Hits (250):
PMS2, MSH6, MSH2, CLCA2, CA7, MBOAT4, TMEM72, SSMEM1, MLH1, PTCH2, PER2, MIR1272, ZC2HC1B, NRXN1, CBX5, TRADD, GALNT7, PCDHB12, MBNL2, OR6C70, ACOT11, AMMECR1L, OR5V1, ZNF224, KIF5B,
ZP4, PRRC2B, DPYSL5, PER1, PRDX3, OR8J3, GRIN2B, SESTD1, MIR6074, PBX3, TGIF2LY, SOHLH2, PRKAR2B, TMEM52, SLPI, MINK1, EDARADD, PDSS2, MIR4511, CALB2, SMARCAD1, PCLO, TTC22, 100616353, LYNX1,
PLEKHA6, CZIB, SLAMF7, ZBTB6, CACNA1S, ZMAT2, MIR323B, TEX13C, HIGD1C, IGFBP1, CYP8B1, RORB, MIR185, LRRC8B, FGF17, KLF11, CLMB, CDSN, RTL3, ABCA13, ZBTB21, NIPAL4, RUNX1, TP53INP1, TEX44,
OR10H5, TAFA5, SHE, KRT4, NRXN3, TNIP2, SIVA1, OTOP1, ABCC2, ITIH4, IL25, PLPBP, RAB4B, OPN5, GPRC5C, KRT18, MIB1, MACF1, SNX10, MTMR8, RGL4, CAMK1, GZMH, F12, PCDHGB3,
NFIL3, ZNF223, SLCO1C1, IQCF5, EFNB3, ZNF90, CELF5, HGFAC, RAI14, WDR31, HSF2, CNTNAP4, CD40LG, RSPO1, DEFB127, CDK2, TMCO4, HTRA2, POTEH, IGBP1, OPN1LW, EXOSC7, HOXB2, PRKACB, LEFTY1,
MIR371B, SUFU, BSX, GTPBP6_Y, HTR3C, LAMP3, CBLN2, RASL11A, SLC51A, PDE9A, ZBTB11, SLC9C1, MIR4646, MIR4309, ZNF836, DCAF17, USPL1, OMA1, NSFL1C, DTD2, CAMK2A, AGR3, MIR6775, MIR5188, RASSF8,
CSAD, REP15, KRT7, TREML4, C1QTNF2, DNAJB12, GRM7, DCAF13, SMPD2, IL17RD, ABCB11, RAVER1, KRTAP9-8, BTRC, MANBAL, PPFIBP2, MSL1, MIR135B, GH1, MIR3196, RCAN2, CFB, RSPH1, BMP5, ZFP64,
ELOA, BEST1, EXOC2, SOFU1, KRTAP9-3, STYXL1, IKBKE, DISP1, ABCG4, KRTAP21-2, IVL, ADORA3, GABRG2, INIP, KIAA1549L, METTL5, MIR4301, OR51E2, PRKCB, ACY3, PAN2, HNRNPA3, HMGXB3, RTL8A, SPATA46,
MIR4656, MIR6075, CFAP47, CFAP141, DAZL, ISOC2, MACROH2A2, PRRX1, GNG12, EIF2AK2, PLA2G2F, PJA2, HYI, ZZZ3, ADRA2C, JMJD1C, PCDHB14, PMS1, SEMA4G, MORN3, GRM6, MIR370, GABRG1, FOLH1, NAP1L2,
PIK3CG, KIF12, FAM187B, KRTAP6-3, ZNF846, MIR484, ZNG1C, CCDC12, AAR2, ACTMAP, PRSS22, TFDP2, SPAST, SPATA17, DNAJC10, RAE1, ELMO1, SERTAD3, UBE2W, DCLK1, ZNF626, KIAA1217, SPX, OXR1, AKT1S1
